Organism: Homo sapiens
Source: Enrichr library RNAseq Automatic GEO Signatures Human
Set type: genes differentially expressed between conditions of a GEO RNA-seq study

Up-regulated or higher (250):
PCDH10, GID8, SEL1L3, CSDE1, HMGCR, MCM3, SETD7, FAM89A, LIFR, C1orf198, NEDD9, FSTL1, MYC, NIPA1, INSR, UBE2V2, ALPK2, PPM1H, ATXN10, TMEM64, PRICKLE1, FRZB, MT-CO1, PPME1, PDCD4,
CCN2, NBN, LYPD6B, AASS, RBM8A, ERMP1, APH1B, STK35, LIPA, SPTB, HIPK2, MYH10, TPM1, SCD, TCF7, AREL1, KCND3, CADM1, MEST, JPH1, ADAMTS12, RPS12, TFPI2, TULP3, KCNH1,
TENM2, ATP8B1, VLDLR, CACNA1H, SCO1, MCTP2, KCTD15, ATP9A, RMND5A, PALS1, MEX3A, MT-CO3, FMN2, NRXN3, MTOR, TUB, SUCLG2, CARNMT1, ALCAM, EEF1A1, TPT1, PKDCC, OSTM1, CTB-63M22.1, PTMA,
ACLY, TMEM237, SPARC, ANKRD1, CPS1, RCN2, LOXL2, NCAPD2, BEX1, AMOTL2, ARHGEF28, CDH4, OLR1, FST, COL4A2, MATN2, CITED2, EFHD2, AJUBA, PDIA3, STMN1, WWC2, FRAS1, ALDH7A1, EIF4B,
ALDOC, LAMB1, TAF9B, CDH6, ADM, DYSF, EFEMP1, DTX4, NEIL3, EEF1A2, SLC9A6, EIF4EBP2, JDP2, CYBRD1, SEMA5A, RPS24, HACD2, ANXA2, PKP4, PLAC8, CADM4, PGRMC2, SMAD6, RFLNB, CD24,
PRKDC, NXN, FOXN3, VPS33A, PLCB4, OAT, TMEM245, LAMA1, DCP2, CTPS1, TOP2B, ERBB3, COL12A1, LAMA4, RPL27A, OLFML1, ZNF395, IL7R, ITGB5, LCLAT1, LMNB1, COL4A1, FHDC1, CTDSPL, RPL23A,
MAP3K14, PAWR, SUB1, TLN2, PBX1, PHTF2, CNOT1, IGFBP5, NPR3, TXNRD1, DAAM2, ANKRD33B, NPM1, B3GALT2, PKP2, SEMA3E, RPS20, GADD45B, MCM4, COL8A1, MMP1, RPL7, C2CD3, MFGE8, ABCB10,
GPNMB, ARHGAP28, MITF, LMO7, SVEP1, BRI3BP, DUSP3, VAPB, KIF11, CPOX, AIF1L, MME, SEMA3D, MFAP5, DAB2, IMPA2, CCDC80, LIMCH1, RDH10, ANAPC15, ATP7B, GYG2, OLFM2, AP2A1, COL5A1,
UCP2, CANX, NAP1L1, DNAJC6, PSG4, TMSB4X, LMAN1, CTIF, IGFBP2, HMMR, MYL12B, SSH2, GOLM1, GXYLT1, CXADR, CLDN11, GALNT1, SLIT3, PTK2, MYLK, LIMA1, RNF20, PDGFB, DENND11, FBN2,
PDIA6, TMBIM6, TNPO1, NPC2, TGFB2, SEPTIN11, WASF1, PDHX, PLK2, GFRA1, CRIM1, TPI1, PRSS23, TYRP1, CPA4, IGF2, GNPNAT1, P3H2, AK4, STXBP6, RITA1, APLP2, HNRNPA1, RPS3, PARD3B

Down-regulated or lower (250):
KIAA1217, CREB3L2, RB1, SMTN, ORAI2, STRA6, NNMT, ARID3A, PLPP3, CCT6A, BCL3, AGPAT3, PLAGL2, MAP3K3, GTF3C6, PLXNB3, CSNK1G1, MOB3A, TCAF1, STOM, ELF3, TNFAIP3, ARHGAP11A, MMP14, BDKRB1,
CDKN1A, SAA1, NETO2, LRP12, FOSL1, ADAM10, ZC3H12A, GPCPD1, EMP1, TIMP3, TPM4, GNB1, INPP5D, TUBG2, RNF145, NAMPT, MRC2, ANKFY1, KLF2, NCEH1, RCOR2, ARG2, UBD, IDS, EFCAB14,
S100A11, ITGA5, SEMA3B, ANXA1, PTGES, AURKB, STING1, RAP2B, KIF21B, ID1, SFRP1, FBXO28, KIFBP, FLI1, MB21D2, PHF12, TNIP1, CD68, IFI16, CXCL8, NBPF14, MDM2, CNTNAP1, DCP1A, NBEAL2,
LIF, PPT2, LAMP1, RCAN2, S100A16, CSPG4, NACAD, FMNL1, CLCA2, MED29, LEPROTL1, DDB2, SPINK6, TEP1, RPF1, SLC20A1, ATCAY, KLF9, OTUD1, SIPA1L2, TRIM8, PEA15, TBC1D3L, COG5, ANPEP,
TLNRD1, THBS2, FOXM1, ZMAT3, MATN3, HPCAL1, CAMTA2, LAMB3, ZSWIM4, COL27A1, ZBTB4, NFKBIA, ARHGEF12, SMOX, GREB1, MAP1A, PROM2, UBALD2, CD70, GRK5, KLF11, DCBLD2, TM7SF3, TNFRSF10B, IL1A,
NOTCH2, ACTR1A, CXCL2, GBP3, SLC37A2, RPS27L, RAB31, PLEC, ADGRG1, SOD2, PLA2G4C, ABHD17C, TIE1, PXDN, CXCL1, VCAM1, CDH5, TUBA1A, PLCD4, AAK1, TNFRSF9, C1RL, SERPINE1, C12orf75, ICAM1,
ITGA3, PRR14L, RP11-611O2.3, CEMIP, PLCD3, ITGAX, CCL7, PRNP, NEU1, IL1B, CLIC1, SFMBT2, PHLPP2, TP53I3, FBN1, ECM1, CD82, SRP72, BIRC3, B2M, MMP2, TNC, BTBD10, SOCS3, GDF15,
CCL2, GATA2, PARP6, H1-0, C3, SLFN5, SMAD3, TNPO2, TRPV2, GPRC5A, CDC42EP4, PLAT, IL11, IL4I1, IRAK2, RHBDF2, ZNFX1, CCNYL1, BMERB1, NFKBIZ, GNA12, SKAP2, TUBA1C, HOXA3, GFPT2,
ROBO4, VGLL4, CSF1, S100A3, RUBCN, RIPK2, IQCN, DRAM1, KDM5B, KLF6, MVP, ABCA1, RELB, CTNND1, DNAJB2, RGL1, PLEKHG4, IL32, CLMP, PHLDA1, DEPP1, PLAU, LATS2, SH3BP2, ZC3H12C,
S100A6, GRAMD1B, CHSY1, CXCL6, COL3A1, IL1R1, CEACAM1, CPPED1, HELZ2, SEMA4B, CDR2, BST2, AFF4, HEATR1, ALDH1A3, KCNN4, IL6, PLAUR, ABLIM3, B4GALT1, SUSD6, IL4R, MARS1, SH3BGRL3, MTPN

Gene set: Functional Role Cpped1 Trophoblasts GSE103035 1
Study: GSE103035
